Organism: Homo sapiens
Source: Harmonizome dataset Tahoe Therapeutics Tahoe 100M Perturbation Atlas
Set type: drug perturbation
Association: gene-drug perturbation associations by differential expression of gene following drug perturbation
Measurement: gene expression by RNA-seq

Increased expression (100):
- SVIL (supervillin)
- MT2A (metallothionein 2A)
- TPT1 (tumor protein, translationally-controlled 1)
- RPL11 (ribosomal protein L11)
- ITGA2 (integrin subunit alpha 2)
- PITPNC1 (phosphatidylinositol transfer protein cytoplasmic 1)
- TMSB10 (thymosin beta 10)
- RERE (arginine-glutamic acid dipeptide repeats)
- SPATS2L (spermatogenesis associated serine rich 2 like)
- FRMD5 (FERM domain containing 5)
- ATXN1 (ataxin 1)
- SAMD4A (sterile alpha motif domain containing 4A)
- ASPH (aspartate beta-hydroxylase)
- RPL35A (ribosomal protein L35a)
- ISG15 (ISG15 ubiquitin like modifier)
- DCBLD2 (discoidin, CUB and LCCL domain containing 2)
- EEF1A1 (eukaryotic translation elongation factor 1 alpha 1)
- TRIO (trio Rho guanine nucleotide exchange factor)
- RPS27A (ribosomal protein S27a)
- RPL37A (ribosomal protein L37a)
- ABTB2 (ankyrin repeat and BTB domain containing 2)
- TM4SF1 (transmembrane 4 L six family member 1)
- DSPP (dentin sialophosphoprotein)
- TBC1D22A (TBC1 domain family member 22A)
- EXT1 (exostosin glycosyltransferase 1)
- KIAA1217 (KIAA1217)
- PDE4D (phosphodiesterase 4D)
- GRB10 (growth factor receptor bound protein 10)
- INTS6 (integrator complex subunit 6)
- IGFBP1 (insulin like growth factor binding protein 1)
- NPM1 (nucleophosmin 1)
- ACTG1 (actin gamma 1)
- ASAP1 (ArfGAP with SH3 domain, ankyrin repeat and PH domain 1)
- RPS17 (ribosomal protein S17)
- PTMA (prothymosin alpha)
- VIM (vimentin)
- DHRS3 (dehydrogenase/reductase 3)
- PDLIM5 (PDZ and LIM domain 5)
- IQSEC1 (IQ motif and Sec7 domain ArfGEF 1)
- MCL1 (MCL1 apoptosis regulator, BCL2 family member)
- RUNX1 (RUNX family transcription factor 1)
- RPLP1 (ribosomal protein lateral stalk subunit P1)
- IFIH1 (interferon induced with helicase C domain 1)
- KYNU (kynureninase)
- AGAP1 (ArfGAP with GTPase domain, ankyrin repeat and PH domain 1)
- MYH9 (myosin heavy chain 9)
- AKAP12 (A-kinase anchoring protein 12)
- RPS29 (ribosomal protein S29)
- ITGB5 (integrin subunit beta 5)
- SMURF1 (SMAD specific E3 ubiquitin protein ligase 1)
- ABTB3 (ankyrin repeat and BTB domain containing 3)
- MRTFA (myocardin related transcription factor A)
- RPS19 (ribosomal protein S19)
- IMMP2L (inner mitochondrial membrane peptidase subunit 2)
- ANKRD11 (ankyrin repeat domain 11)
- RPL23 (ribosomal protein L23)
- RPL31 (ribosomal protein L31)
- TIMP2 (TIMP metallopeptidase inhibitor 2)
- RPLP2 (ribosomal protein lateral stalk subunit P2)
- RPS27 (ribosomal protein S27)
- CALM2 (calmodulin 2)
- FAT1 (FAT atypical cadherin 1)
- RIGI (RNA sensor RIG-I)
- RPL34 (ribosomal protein L34)
- RPL36A (ribosomal protein L36a)
- PACSIN2 (protein kinase C and casein kinase substrate in neurons 2)
- KDM3A (lysine demethylase 3A)
- IFI6 (interferon alpha inducible protein 6)
- ZFAND3 (zinc finger AN1-type containing 3)
- EIF2AK2 (eukaryotic translation initiation factor 2 alpha kinase 2)
- RPS13 (ribosomal protein S13)
- NDRG1 (N-myc downstream regulated 1)
- LIMS1 (LIM zinc finger domain containing 1)
- KAZN (kazrin, periplakin interacting protein)
- KRT8 (keratin 8)
- EXOC4 (exocyst complex component 4)
- SNTB1 (syntrophin beta 1)
- SBF2 (SET binding factor 2)
- DNAH17 (dynein axonemal heavy chain 17)
- PPP4R2 (protein phosphatase 4 regulatory subunit 2)
- BDP1 (BDP1 general transcription factor IIIB subunit)
- CAPRIN2 (caprin family member 2)
- EZR (ezrin)
- ZSWIM5 (zinc finger SWIM-type containing 5)
- TMF1 (TATA element modulatory factor 1)
- RPS8 (ribosomal protein S8)
- CD55 (CD55 molecule (Cromer blood group))
- MAP2K1 (mitogen-activated protein kinase kinase 1)
- ERC1 (ELKS/RAB6-interacting/CAST family member 1)
- ENAH (ENAH actin regulator)
- SORBS1 (sorbin and SH3 domain containing 1)
- N4BP1 (NEDD4 binding protein 1)
- PARP14 (poly(ADP-ribose) polymerase family member 14)
- SMYD3 (SET and MYND domain containing 3)
- SUB1 (SUB1 regulator of transcription)
- SLC41A2 (solute carrier family 41 member 2)
- SP100 (SP100 nuclear body protein)
- LRMDA (leucine rich melanocyte differentiation associated)
- FERMT2 (FERM domain containing kindlin 2)
- DUSP16 (dual specificity phosphatase 16)

Decreased expression (100):
- IGF2 (insulin like growth factor 2)
- SERPINA1 (serpin family A member 1)
- C3 (complement C3)
- SERPINE1 (serpin family E member 1)
- FN1 (fibronectin 1)
- ERRFI1 (ERBB receptor feedback inhibitor 1)
- FBF1 (Fas binding factor 1)
- APOB (apolipoprotein B)
- SCD (stearoyl-CoA desaturase)
- AHSG (alpha 2-HS glycoprotein)
- TMEM123 (transmembrane protein 123)
- HSP90AB1 (heat shock protein 90 alpha family class B member 1)
- PEG3 (paternally expressed 3)
- HSPD1 (heat shock protein family D (Hsp60) member 1)
- TF (transferrin)
- GPC3 (glypican 3)
- FNDC3B (fibronectin type III domain containing 3B)
- A2M (alpha-2-macroglobulin)
- PEG10 (paternally expressed 10)
- HSP90AA1 (heat shock protein 90 alpha family class A member 1)
- LYZ (lysozyme)
- PLIN2 (perilipin 2)
- ERO1A (endoplasmic reticulum oxidoreductase 1 alpha)
- ITIH2 (inter-alpha-trypsin inhibitor heavy chain 2)
- GAPDH (glyceraldehyde-3-phosphate dehydrogenase)
- PTPRM (protein tyrosine phosphatase receptor type M)
- EML4 (EMAP like 4)
- ENO1 (enolase 1)
- PTTG1IP (PTTG1 interacting protein)
- PCBP2 (poly(rC) binding protein 2)
- SESTD1 (SEC14 and spectrin domain containing 1)
- PLOD2 (procollagen-lysine,2-oxoglutarate 5-dioxygenase 2)
- EPS8 (EGFR pathway substrate 8, signaling adaptor)
- CPE (carboxypeptidase E)
- DLC1 (DLC1 Rho GTPase activating protein)
- CANX (calnexin)
- NEDD9 (neural precursor cell expressed, developmentally down-regulated 9)
- ITGA1 (integrin subunit alpha 1)
- HSP90B1 (heat shock protein 90 beta family member 1)
- TRIM26 (tripartite motif containing 26)
- ID2 (inhibitor of DNA binding 2)
- QKI (QKI, KH domain containing RNA binding)
- SLC38A2 (solute carrier family 38 member 2)
- GNAS (GNAS complex locus)
- NEDD4L (NEDD4 like E3 ubiquitin protein ligase)
- ELL2 (elongation factor for RNA polymerase II 2)
- LDHA (lactate dehydrogenase A)
- STAU1 (staufen double-stranded RNA binding protein 1)
- RPS6KA3 (ribosomal protein S6 kinase A3)
- ADGRG6 (adhesion G protein-coupled receptor G6)
- PDIA3 (protein disulfide isomerase family A member 3)
- EEF2 (eukaryotic translation elongation factor 2)
- APOH (apolipoprotein H)
- PTBP3 (polypyrimidine tract binding protein 3)
- PSME4 (proteasome activator subunit 4)
- TFPI (tissue factor pathway inhibitor)
- ACSL3 (acyl-CoA synthetase long chain family member 3)
- RBPJ (recombination signal binding protein for immunoglobulin kappa J region)
- CP (ceruloplasmin)
- MARCKS (myristoylated alanine rich protein kinase C substrate)
- PABPC1 (poly(A) binding protein cytoplasmic 1)
- RPLP0 (ribosomal protein lateral stalk subunit P0)
- WDR45B (WD repeat domain 45B)
- SQSTM1 (sequestosome 1)
- CFB (complement factor B)
- PTPN12 (protein tyrosine phosphatase non-receptor type 12)
- SELENOP (selenoprotein P)
- VPS54 (VPS54 subunit of GARP complex)
- GMDS (GDP-mannose 4,6-dehydratase)
- MTUS1 (microtubule associated scaffold protein 1)
- INSIG2 (insulin induced gene 2)
- MAN1A1 (mannosidase alpha class 1A member 1)
- LMAN1 (lectin, mannose binding 1)
- EPAS1 (endothelial PAS domain protein 1)
- ARL6IP1 (ARL6 interacting reticulophagy regulator 1)
- RBM39 (RNA binding motif protein 39)
- HSPH1 (heat shock protein family H (Hsp110) member 1)
- RBM25 (RNA binding motif protein 25)
- P4HA1 (prolyl 4-hydroxylase subunit alpha 1)
- WAC (WW domain containing adaptor with coiled-coil)
- ATP1A4 (ATPase Na+/K+ transporting subunit alpha 4)
- RSRC2 (arginine and serine rich coiled-coil 2)
- CYTH1 (cytohesin 1)
- P4HB (prolyl 4-hydroxylase subunit beta)
- ITGAV (integrin subunit alpha V)
- MAN2A1 (mannosidase alpha class 2A member 1)
- LOX (lysyl oxidase)
- TMEM45B (transmembrane protein 45B)
- PLA2G2A (phospholipase A2 group IIA)
- TOP2A (DNA topoisomerase II alpha)
- GOLGA4 (golgin A4)
- STK17A (serine/threonine kinase 17a)
- SPAG9 (sperm associated antigen 9)
- ARHGAP12 (Rho GTPase activating protein 12)
- VDAC1 (voltage dependent anion channel 1)
- FNBP1L (formin binding protein 1 like)
- RYBP (RING1 and YY1 binding protein)
- RLF (RLF zinc finger)
- ARID4B (AT-rich interaction domain 4B)
- ROCK2 (Rho associated coiled-coil containing protein kinase 2)

Gene set: olaparib_HepG2/C3A
olaparib perturbation in HepG2/C3A cell line (Tahoe Therapeutics)
